# BRD-K54997624_BYL719_BT20_24_h_1.11_um

Organism: Homo sapiens
Source: Harmonizome dataset LINCS L1000 CMAP Signatures of Differentially Expressed Genes for Small Molecules
Set type: small molecule perturbation
Association: gene-small molecule associations by differential expression of gene following small molecule perturbation
Measurement: gene expression by L1000 assay

Increased expression (79):
F13A1, BAZ2B, VAMP8, ISCU, CBLB, SAT1, CITED2, HECA, MAP7, SH3YL1, LGALS3, GRN, RTN2, STAR, PYCARD, RBM47, TXNIP, DAPK1, KLHDC2, NBR1, IFNGR1, SFRP4, H4C11, MYB, DEPP1,
PERP, PIK3IP1, CDC42, IFITM1, ABHD4, BTG1, STAT5B, DRAM1, SLC31A2, RAB31, ERBB3, H3-3B, H2AC6, MYLIP, IRS2, KLHL24, MAP3K5, TSC22D3, FMO5, SKAP2, MVP, LXN, ANKRD10, CD46, CHMP1B,
ZBTB18, CAMK2N1, STS, 1060P11.3, YPEL5, EPS8, TRAM1, CLU, MINDY1, FOXO4, SLC38A1, VPS13C, MPO, VCAN, AZGP1, GLUL, COL10A1, SERPINB9, PAWR, BASP1, PDLIM5, BIK, RNASE1, DCN, SELENOP,
GBP2, SOX4, H1-2, WASHC4

Decreased expression (62):
- ACAA2 (acetyl-CoA acyltransferase 2)
- ADAM19 (ADAM metallopeptidase domain 19)
- ADGRL2 (adhesion G protein-coupled receptor L2)
- ARMCX2 (armadillo repeat containing X-linked 2)
- BZW2 (basic leucine zipper and W2 domains 2)
- CA2 (carbonic anhydrase 2)
- CALR (calreticulin)
- CD24 (CD24 molecule)
- CDC7 (cell division cycle 7)
- CKB (creatine kinase B)
- DLD (dihydrolipoamide dehydrogenase)
- DOK5 (docking protein 5)
- FABP5 (fatty acid binding protein 5)
- FASN (fatty acid synthase)
- FLRT3 (fibronectin leucine rich transmembrane protein 3)
- FOXG1 (forkhead box G1)
- G0S2 (G0/G1 switch 2)
- GAGE3
- GNAS (GNAS complex locus)
- GPI (glucose-6-phosphate isomerase)
- GSPT2 (G1 to S phase transition 2)
- HES1 (hes family bHLH transcription factor 1)
- HOXC10 (homeobox C10)
- ID1 (inhibitor of DNA binding 1)
- IGFBP5 (insulin like growth factor binding protein 5)
- KCNJ16 (potassium inwardly rectifying channel subfamily J member 16)
- LIMCH1 (LIM and calponin homology domains 1)
- LIPG (lipase G, endothelial type)
- LPL (lipoprotein lipase)
- LRP8 (LDL receptor related protein 8)
- MAGEA12 (MAGE family member A12)
- MAGEA3 (MAGE family member A3)
- MAGEA6 (MAGE family member A6)
- MECOM (MDS1 and EVI1 complex locus)
- MT1E (metallothionein 1E)
- MYBL2 (MYB proto-oncogene like 2)
- NFIB (nuclear factor I B)
- NMU (neuromedin U)
- NPY1R (neuropeptide Y receptor Y1)
- NREP (neuronal regeneration related protein)
- NTRK2 (neurotrophic receptor tyrosine kinase 2)
- NUSAP1 (nucleolar and spindle associated protein 1)
- PCLAF (PCNA clamp associated factor)
- PCOLCE2 (procollagen C-endopeptidase enhancer 2)
- PCP4 (Purkinje cell protein 4)
- PDE8B (phosphodiesterase 8B)
- PDGFC (platelet derived growth factor C)
- PEG10 (paternally expressed 10)
- PFKP (phosphofructokinase, platelet)
- PNP (purine nucleoside phosphorylase)
- POSTN (periostin)
- PTPRO (protein tyrosine phosphatase receptor type O)
- RTN1 (reticulon 1)
- S100A2 (S100 calcium binding protein A2)
- SLC4A4 (solute carrier family 4 member 4)
- SOAT1 (sterol O-acyltransferase 1)
- SSX1 (SSX family member 1)
- TM4SF1 (transmembrane 4 L six family member 1)
- TNC (tenascin C)
- TUBB (tubulin beta class I)
- TYMS (thymidylate synthetase)
- UCP2 (uncoupling protein 2)
